Organism: Homo sapiens
Source: Harmonizome dataset NIBR DRUG-seq U2OS MoA Box Gene Expression Profiles
Set type: drug perturbation
Association: gene-drug perturbation associations by differential expression of gene following drug perturbation
Measurement: gene expression by RNA-seq

Increased expression (520):
VIM NNMT IL18 MT1E RPL37 RPL19 NPC2 ITM2C CTSB RPL13A RPL3 GRN ZNF581 RPL10A EIF1 SQSTM1 EEF1D RPL31 RPL32 RPL15 RPL12 RACK1 RPS9 RPL7A RPS4X
RPL28 CD63 RPL4 NBEAL1 SFTPA2 RPS18 SERPINE1 RPS11 BEX2 RPL11 RSL24D1 C19orf33 HDAC5 EIF3D NME1-NME2 GLRX SAT2 RPL36 HEXA EIF3K RPL35 IGFBP7 RPL5 EEF1A1 ATP5MC2
MT2A RPL14 IMPDH2 RPS8 PFDN5 TIMP1 GABARAP TPT1 NOP53 RPL29 DMKN POLR1D RPL18 UBC RPL23 APEX1 ITGB5 GPX4 RPS2 RPL26 RPS6 ACTG1 GDF15 TOM1 EIF3H
RPS3 RPS7 MT1H RPLP2 RPS5 RPS26 RPS28 AIG1 HLA-E CCN2 CATSPER1 RPL38 MFGE8 NACA LETMD1 UBALD2 MRPL10 GSTO1 CD44 KISS1 CUTA EIF3L RPS19 BLVRB VAT1
DUSP12 COL4A2 DDIT3 ITGA3 RPL6 RPL7 OPTN CITED2 RPL30 FTH1 TXNIP CSTB NME2 ETHE1 CCL3 RPL9 EGFL7 BLOC1S1 NOB1 ESM1 RPL18A VGF UBA52 NDRG1 RPL34
RPS16 RPL27A RPL8 RPS10 SPSB3 NLE1 SELENOM SSR3 LAMA1 DDTL TMEM256 WDR45 PPP1R18 KRT18 TRIP6 UBXN1 PPP3CA AMIGO2 MRPL13 RPS13 CEBPB NPM1 SLC25A5 DDOST HLA-B
TRAPPC6A DCDC2C GMFG ACD TMEM101 SPNS1 EIF3F SLC25A6 FBXO32 RBMS2 GOLT1A LGALS3 PQBP1 CTSA AMDHD2 MGST3 COMTD1 RPL23A RPL35A DPP7 CSAG3 VEGFB ZNF90 MYL12A MMP3
CCDC142 RNASEK GNPTG IFI30 MDK RPL27 FCGRT OSER1 TMBIM6 HBP1 EEF1B2 GRINA NANOS3 PABPC1 NT5DC4 FTL RPL36AL GADD45B ABTB1 MPG ATRAID DYSF PMEPA1 CSKMT SMIM29
MIMS2 LRP10 EIF3M RPS15 WASHC2A CST3 TAGLN CSNK2B TMEM45A FN1 OTOA HS1BP3 RPP25L CD55 SLC25A3 GPR176 ERGIC3 OCIAD2 CST7 CAV1 POLD4 CLTA RPSA IGBP1 ALKBH7
YPEL3 PPP1R13L IFFO1 RNASEH2A YBX3 PHC2 DNPH1 CD22 DDX17 SP140 RPS25 RPLP0 ATP6V1F CRTAP HCFC1R1 CYSTM1 RPL41 DUSP3 RPS24 LEPROT NACA2 CASP4 ANO9 GAS6 GRHPR
MYC SMAGP SCG5 SMDT1 PPP1R15A SLC25A37 MZT2A C8orf82 PXDN TIMP2 C12orf57 NPDC1 UROD PABPC4 WBP2 CTSF HSD17B14 HLA-A TRPT1 PRDX5 RPS3A TRIML2 EVA1A RPL22 LTAP1
RPS27 CCNB1IP1 MTMR14 CCL20 CTDSP2 NOA1 ARHGEF1 ANTXR1 PIM3 AKR1A1 COX6B1 ETV4 MRNIP S100A6 MAGED2 CTSD HTRA1 ZNRD2 MAFF BCL2L1 GABARAPL1 LRRC75A UBE2Z RFNG SNAPC1
DNAI1 KIFC3 STAT6 CD163L1 NSA2 ARHGEF28 TMEM141 PSMB4 NMRK1 HTR3A PLCD3 CLPTM1L OXA1L IL6 PCBP2 VSTM1 C11orf68 SMIM26 IL1RAPL1 IFI27L2 C15orf61 MXI1 APLP2 GALE PCID2
IGF1R RNF181 BAG1 SPRED2 ZNF114 AEBP1 AURKAIP1 TNFRSF12A TMEM120A CLEC11A SSR4 POLL UNC13A ORAI3 RGL2 CDKN1C SLC41A3 YIPF3 RPS15A IRF2BP2 SLC6A8 DELE1 DLGAP4 KLF15 COMT
NSMCE2 SERF2 AP5Z1 TIMM9 BIRC7 ERP29 GFER LONP1 PSMG2 TP53I3 RPL36A-HNRNPH2 PPFIBP1 RAB24 RPL21 SERPING1 ANKRD1 KDSR BBC3 REEP5 URGCP-MRPS24 AUP1 ACRBP CHCHD5 TMEM59 TRAPPC2L
HNRNPA1 GREB1 ABHD14A-ACY1 UBXN6 ABHD14B RETREG2 SH2D5 MDP1 FRMD6 HSP90AB1 RNASE1 RBCK1 NAGLU RARA C6orf58 ATP6AP1 ATF4 RNF5 TTC9B ZNF593 C9orf85 SNRPD2 DALRD3 CAMK2N1 DNASE2
MT1X RELB EIF4B TOLLIP PXDC1 VMP1 UAP1L1 NID1 GPNMB PSMB8 FGF5 OOEP MRC2 PHF24 ZNF280D HLA-C CACNA2D4 SPATA20 PEA15 GNS RPAIN PPP1R35 VGLL3 CLNS1A YPEL1
PIK3IP1 CREG1 AVPI1 EGFR KLHL24 MBTPS1 HRNR FMNL1 SLC29A1 NPC1 IGF2R LAMP2 LPXN FLNA MTURN TXNL1 LTBP3 RAB32 HMOX1 PTPRN2 DPY19L2 TSPAN4 IDUA PMPCB RRAS
PSG4 HEBP2 ALG3 NUDT21 ZDHHC4 PLEKHO1 CEBPD BEX4 ARHGEF18 TUBA3D TGM2 RFTN1 TAF1D GMNN CTDSP1 CALCOCO1 RGS10 MYL12B CREBRF PTTG1IP RPS14 EIF3C NABP1 VMA22 CTSL
TOMM20 RORA LRPPRC CDK7 RCAN1 NMU LBX2 COX7A2L HRK PODXL HPS1 GHDC ACP6 CMTM3 HPS4 SPRED3 GID4 EPHA2 EXD3 CLIP3 FLCN ACTR1B PLD3 NME3 A2M
RPS23 OS9 SYF2 INPP5K SCAND1 PAWR ZNF33B WDR74 DCAF11 CR2 AHNAK2 CEP95 INSL4 MSRB2 ETNK2 EDN1 RBMX MCRIP1 USP36 GNPDA1

Decreased expression (802):
DHRS2, HNRNPAB, PDLIM1, JPT1, SDF2L1, PRDX1, EDN2, RRM2, BIRC5, DTYMK, NDUFAF8, CENPM, TFDP1, RRP36, ATOX1, DDIT4, TUBB4B, TUBA1B, TPI1, FEN1, HSPA1A, TUBG1, TMSB4X, GINS2, MTHFD2,
DEF8, NDUFS6, POLR3K, PGK1, CCNE1, VPS72, POP7, CXCL14, MAGED1, GPT2, DNAJA1, THY1, UQCR10, COTL1, ATP5MC1, PHGDH, CHAC1, RANBP1, GPC1, MCM3, TXNL4A, REXO2, SERPINH1, POLR2L, CENPX,
TIMM8B, RBM14-RBM4, PFDN1, CCDC167, LSM7, GLS2, CCT7, NME1, LDHA, HNRNPD, DNAJC9, EIF4EBP1, NUDC, CDC6, SUMO2, CYCS, TOMM5, SCD, PDZD2, ZWINT, PSMD2, PSMB6, ENO1, NAA38, NDUFA9,
YWHAQ, SDC1, NEDD8, DNAJB1, MEA1, CSE1L, SIVA1, SRSF9, ANXA2, OAZ1, XRCC6, STMN1, CRABP2, DENR, TFRC, NES, TBCD, E2F1, TYMS, LRR1, MYBL2, TUBA3C, SRSF2, LINC02762, UBE2C,
PGP, RAB7B, ITGAE, TK1, CALM1, MYL6, DYNLL2, CYB5A, TEDC2, ROMO1, YBX1, USP39, NOP56, MELK, TIMP3, COX8A, AK1, TACC3, PSMG3, BUD31, LOC112694756, CPA4, PTMA, UQCC2, MTCH1,
KRT75, ACOT7, GSTM4, DNAJC5, NUDT15, EIF5AL1, TCF19, SNRPC, ECHS1, GLIPR2, MRPL14, DNMT1, RBM8A, C1orf122, MICOS10, SNRNP25, KRT81, CALR, UQCRQ, MRPS34, PLK2, C11orf24, TMED9, CCL26, MRPS11,
ELAVL1, SPARC, AP2S1, EDARADD, EIF2S1, ADI1, MICALL2, PSMC3, LRRC59, AKIRIN1, NTHL1, KRT10, CNN3, PSAT1, S100A10, TMEM37, PLCXD1, POLR2J, ANAPC11, TUSC2, FADS2, CDK2AP2, DCTPP1, AKR1B1, CDCA5,
MRPS7, ADRM1, MAGEA1, PSMB5, S100A11, CNDP2, APLP1, POLA2, UQCC3, CNOT9, RAP2B, FSCN1, CDC123, MCM10, MAP7D1, S100A4, HNRNPA2B1, ESCO2, AP1M2, TMEM109, TIMM23, SRSF7, C1QTNF2, USP5, BRICD5,
MRPL30, DYNLL1, PSPH, CLDN4, CDC45, HDGF, ATP5MF, MCM7, TRIM16, ANAPC7, ZNHIT1, LSM4, SEM1, HSP90AA1, NXT1, HRCT1, LMNA, ERH, RFC2, MCM6, ERG28, TMEM106C, PSMD1, TXNDC5, PSMD8,
PACSIN3, MARCKSL1, TSEN15, LSM1, SNRPG, KCNJ3, AHSA1, HSPB1, CRELD2, MAGEA3, ZCCHC17, CKAP4, ILF2, CEBPG, NOL12, SHCBP1, SNF8, PSME3, MRFAP1, MRPL41, MPP2, PSMD3, KRT80, RAD51C, MED6,
RNF187, MCM4, EBNA1BP2, PRPF19, TUBB2B, UBL5, WDR82, PSMC5, SEPHS1, CAPZA1, TIMM17A, PTS, BOLA3, MRPS10, DBI, MLEC, GPATCH4, NUDT16L1, PFN1, MANF, PPP4C, HSD17B10, PLEKHG3, UBE2L3, CYB5B,
DNAJC8, BMS1, POLR2F, TRA2B, PPIL1, SUV39H1, NDUFB2, RNPS1, CLSPN, MCM5, LMNB2, PGRMC1, ERVK3-1, TEDC1, PHPT1, SMARCB1, PPIF, SH3D19, CAVIN1, MRPL20, IER3IP1, FTSJ3, TACO1, SRMS, TMSB15B,
MTLN, NQO1, NEFL, MAGEA4, YKT6, ITPKA, MAPK1IP1L, SGCB, MRM2, FKBP4, PCNA, MAB21L4, PUF60, SEC61B, YWHAB, CCND3, MPRIP, POLR2E, MAP1B, SMARCA4, NDUFS5, SF3B5, HAUS8, NUP62, SRSF10,
PARK7, AAGAB, VCP, PLOD1, P4HA2, SAC3D1, DPYSL3, ATP5F1E, PARP2, DYNLT1, CKS1B, AP2M1, ANAPC5, RPN1, COA1, BCCIP, PBK, DPH3, PPP2CA, HSPE1, RUVBL1, ICMT, ANAPC15, CBX1, SDHAF2,
CALM2, HAPLN1, SKA1, ATP5F1B, RFC5, SRSF3, S1PR3, FASN, ALDH1B1, EHD4, MAPKAPK2, WNT11, COX7A2, RAB8A, CDKN3, SFXN1, TCOF1, PSMC4, FAM107B, HMBS, ORC6, ELOB, HAX1, SAE1, SEC13,
PGAM4, SLC1A5, UBE2N, RRP7A, MYDGF, SREBF1, COPS6, KRTAP2-3, FANCA, YWHAH, KPNB1, PCBP4, CCDC137, TRIP13, ATP5PF, PFDN2, DPP3, ANLN, PRDX3, SNRPA1, TUBB, BOP1, ALDH3A2, ZNF749, CLU,
ATG101, RAB5IF, SLBP, HIGD1A, PDIA6, POTEF, CDC42, PKMYT1, LBHD1, NCAPH2, PLCE1, TOMM22, TAF13, MTFP1, EMC8, CDCA2, ARPC1B, EXO5, ANXA6, ROGDI, CENPV, ANKRD52, NTMT1, POP5, SAFB,
MPZL1, SFPQ, FHOD1, CRYAB, FKBP9, GPRIN1, SNRPB, MLF2, STRA6, COMMD5, SMIM12, TOMM40, CDK2AP1, POLE4, CTPS1, RNASE7, JPT2, CCT2, AURKA, RAD54L, WDR46, NHP2, KLHL25, E2F2, MRPL12,
TECR, HIRIP3, SRFBP1, CSTF3, RTCB, PSMD11, EIF6, G3BP2, BMP4, CENPW, UBE2V2, PSMC3IP, RANGAP1, MPHOSPH6, DDB2, CCT5, ACTR1A, AP1M1, TRAPPC4, DEPDC1B, SND1, MRPL49, PSMD14, SERTAD3, ASPHD2,
FSTL1, CALB2, PKM, DTL, DDX19A, CCAR2, DCTN2, HEXIM1, NSUN5, SDC2, MINDY4, PHLDA2, ARPC2, SLC31A1, RBP1, YWHAG, CDKN2D, PGAM5, TRIAP1, ARF3, CCDC12, ARMC7, MESD, NUP93, POLD2,
MCRS1, TENT5B, SUPT16H, KATNAL1, STIP1, MAGEA6, USB1, CDC20, KDELR2, DONSON, MRPL23, GSN, KIFC1, CCND1, CDK5RAP1, RPS6KA1, EIF4A3, NUCKS1, SEPTIN11, BUD23, UBL4A, RAN, TNNT2, TMEM11, FLAD1,
RBM3, GPX8, SLC7A11, TGFBI, DCXR, PPID, CCNI, TMPO, TUBA4A, TRMU, CMC2, GLRX5, UBE2J2, HSPA5, ASB6, C11orf96, TUBB2A, PSMD7, SPPL2A, UQCR11, GPN1, IER5, PFN2, HAUS7, CAMK1,
GINS4, IRAK1, CNPY4, POMP, HJURP, KIF20A, CA12, NAP1L4, RARRES2, MAPRE1, UBE2F, PCMT1, SH3BP5, PSMD13, LMNB1, ADIPOR2, C19orf25, DHX15, ZXDB, SPAG5, EI24, UQCRFS1, IMPDH1, CENPO, CKS2,
CNN1, FADD, RUSC1, EED, P3H4, KDM1A, SAR1A, POLR1A, MRPL17, PYCR1, KANK2, PRKCA, TARBP2, CLIC3, VTA1, EIF2B3, MRPL57, ZW10, EIF2S2, TPX2, ELOC, RECQL4, GEMIN4, RBX1, NREP,
PAF1, SLC25A10, NCOR1, TMEM9, FOXM1, FUS, CLPB, WDR77, GPS1, SCAF1, TANK, GTF2A2, RAD23B, LAMA5, INPP5J, LRRC57, ATAD3B, CISD3, LRIG1, DKC1, SURF4, RBM10, DBNL, CBR1, MAGEA12,
RAD9A, PPIH, COX17, PDRG1, SLC39A3, STIMATE, LSM10, TAF6, IMMP1L, LMAN2, QDPR, COMMD4, COPS9, SDHA, TUBB6, KPNA1, CINP, KCNMA1, TIMCC, TXN2, NFIB, GAMT, ARPC1A, PRPF8, PRKRA,
RFK, SAFB2, SLC1A4, UHRF1, IGFBP6, PDXK, HMOX2, TUBGCP4, SRRT, USP14, CCDC85C, LYPD1, KPNA6, PLCB3, NF2, ANKRD2, HYAL2, POC1A, CREB3L1, FAM168B, WDR5, PHF5A, CCDC80, DDX3X, ATP5MC3,
PTTG1, DERL2, POLR1B, PDLIM3, HNRNPA0, HMGB1, ABCF1, CD320, BOLA2B, KRT14, ZMPSTE24, DUS2, ASF1B, GUK1, LMO4, MED10, NDUFS8, EIF3I, GNB1, ISG20L2, RNASE3, RHOB, UMPS, HNRNPA3, SHMT2,
RAB1A, CBFB, XPO1, NDUFB10, DEPP1, KIF20B, CENPS-CORT, AMPH, SEC61A1, YRDC, MAP4, PXMP2, FOLR2, FBXO5, TOR3A, ILKAP, DSN1, STARD7, THOP1, CDC25A, EMC6, BABAM1, SNRNP70, VDAC1, SLC25A21,
CDCA3, PITPNA, NUP188, UNG, TMEM214, PPP4R1, VDAC3, CMSS1, HNRNPM, MYCBP, ANKRD11, PRC1, DNAJC7, JDP2, AP1S1, PARP1, CTDSPL2, EPHB3, ACKR3, DPY30, FKBP14, AKAP8, POLD1, SRP14, ACTR3,
SPATA33, SAP30BP, HSPBP1, HMGCS1, GMPPB, DPEP3, OIP5, GTF3C6, CENPN, EFHD2, WFS1, LRRC20, LIMS1, DNAJC15, PDIA4, FOXS1, XRCC3, KPNA2, NDUFA8, CLIC4, HRAS, HSBP1, BARD1, KHK, TEF,
HACD3, NOLC1, RDH11, AUNIP, GTF3C4, MAT2B, LUC7L3, TUBGCP3, TIMM22, HES6, DGCR6L, CIB1, GPX1, COQ9, DEK, SPC24, JMJD6, EXTL3, RP9, DCPS, SYNJ2BP-COX16, PTOV1, SLC6A9, HMGB2, ATAD5,
SDC4, ADNP2

Gene set: BA-95-YU85_1uM
Dose=1uM, Bag-956, Phosphatidylinositol 3-Kinase (PI3K) Inhibitors;Phosphoinositide dependent Kinase (PDK) 1 Inhibitors targeting AKT1, PDPK1, PIK3CA, PIK3CD, ATR (Novartis, 24882589)
Link: https://pubchem.ncbi.nlm.nih.gov/compound/24882589
